# MGS813 Murine age20wk gastroc high fat diet v low fat diet GSE18127

Organism: Mus musculus
Source: Enrichr library SysMyo Muscle Gene Sets
Set type: genes differentially expressed in disease samples or models against controls
Resource: http://sys-myo.rhcloud.com/

Up-regulated or higher (84):
Abhd18, Acaa2, Acadl, Acadm, Acadvl, Acat1, Acot1, Acot2, Acsl1, Actn2, Adgrf5, Agpat3, Ampd3, Atp2c2, BC048679, Bdh1, Casq2, Cat, Chrna2, Cidea, Cpt2, Cryab, Csrp3, Dach2, Dapp1,
Decr1, Dgat2, Dhrs4, Dnaja4, Dnajb4, Dusp16, Ech1, Eci1, Eci2, Eda2r, Egln3, Enah, Ephx2, Esrrg, Etfa, Etfdh, Fgf1, Fhl1, Fxyd6, Gzf1, Hadh, Hadha, Hsd17b4, Hsdl2, Hspb7,
Il33, Lmod2, Lpl, Lrrc52, Mb, Mgll, Myh10, Myh2, Myl12a, Myom3, Nrp2, Nudt7, Pdlim1, Pex11a, Plbd1, Plin5, Ppp1r27, Rab15, Rcan1, Retreg1, Retsat, Rnf115, Cd36, Slc25a20, Slc25a34,
Slc39a10, Slc66a2, Smtnl1, Sorbs1, Stom, Tm6sf1, Tmem65, Ttc9, Zfp52

Study: GSE18127
